Organism: Homo sapiens
Source: Harmonizome dataset LINCS L1000 CMAP Signatures of Differentially Expressed Genes for Small Molecules
Set type: small molecule perturbation
Association: gene-small molecule associations by differential expression of gene following small molecule perturbation
Measurement: gene expression by L1000 assay

Increased expression (56):
PTN, IRS2, WASHC4, SRGN, MYO5C, IDS, TNS1, PDE4B, ALDH5A1, CD9, RASSF2, SPINT2, LDOC1, PTPRE, BCL2L1, PTGES, SMAD3, RGS2, LRIG1, MDK, NKX3-1, 1060P11.3, ZMIZ1, LAMC2, CD24,
SORL1, ABCC4, MAGED1, CX3CL1, IGFBP3, PENK, MSMB, ALDH1A3, TSPYL5, GABRP, KLK2, UPK1B, PEG3, BASP1, ADIRF, SLC15A2, MAGED2, ENPP2, AGL, P4HTM, CEACAM6, SNAP23, CD74, MAMLD1, LAMA5,
SPP1, PPP3CA, CRYBG1, HBB, CSGALNACT1, TSPAN6

Decreased expression (54):
- ADM (adrenomedullin)
- ASNS (asparagine synthetase (glutamine-hydrolyzing))
- ATAD2 (ATPase family AAA domain containing 2)
- BIRC5 (baculoviral IAP repeat containing 5)
- CCDC86 (coiled-coil domain containing 86)
- CCNA2 (cyclin A2)
- CCND2 (cyclin D2)
- CCNE2 (cyclin E2)
- CDC25B (cell division cycle 25B)
- CEBPG (CCAAT enhancer binding protein gamma)
- CKS2 (CDC28 protein kinase regulatory subunit 2)
- CLIC4 (CLIC family member 4)
- CXCL14 (C-X-C motif chemokine ligand 14)
- CXCL9 (C-X-C motif chemokine ligand 9)
- DDIT4 (DNA damage inducible transcript 4)
- DDX39A (DExD-box helicase 39A)
- DLGAP5 (DLG associated protein 5)
- E2F2 (E2F transcription factor 2)
- EBP (EBP cholestenol delta-isomerase)
- EIF4EBP1 (eukaryotic translation initiation factor 4E binding protein 1)
- FABP5 (fatty acid binding protein 5)
- FAS (Fas cell surface death receptor)
- FCGBP (Fc gamma binding protein)
- FEN1 (flap structure-specific endonuclease 1)
- FOXM1 (forkhead box M1)
- GARS1 (glycyl-tRNA synthetase 1)
- IGHM (immunoglobulin heavy constant mu)
- JUN (Jun proto-oncogene, AP-1 transcription factor subunit)
- MAFB (MAF bZIP transcription factor B)
- MELK (maternal embryonic leucine zipper kinase)
- MREG (melanoregulin)
- MTHFD2 (methylenetetrahydrofolate dehydrogenase (NADP+ dependent) 2, methenyltetrahydrofolate cyclohydrolase)
- MYBL2 (MYB proto-oncogene like 2)
- NCAM1 (neural cell adhesion molecule 1)
- NUP85 (nucleoporin 85)
- P2RX5 (purinergic receptor P2X 5)
- PCK2 (phosphoenolpyruvate carboxykinase 2, mitochondrial)
- PHGDH (phosphoglycerate dehydrogenase)
- PMAIP1 (phorbol-12-myristate-13-acetate-induced protein 1)
- PSAT1 (phosphoserine aminotransferase 1)
- PTGS2 (prostaglandin-endoperoxide synthase 2)
- RHOBTB3 (Rho related BTB domain containing 3)
- RRM2 (ribonucleotide reductase regulatory subunit M2)
- SLC3A2 (solute carrier family 3 member 2)
- SLC7A1 (solute carrier family 7 member 1)
- SLC7A11 (solute carrier family 7 member 11)
- SLC7A5 (solute carrier family 7 member 5)
- SPRY1 (sprouty RTK signaling antagonist 1)
- TPX2 (TPX2 microtubule nucleation factor)
- TRIB3 (tribbles pseudokinase 3)
- TRIP13 (thyroid hormone receptor interactor 13)
- UBE2C (ubiquitin conjugating enzyme E2 C)
- WARS1 (tryptophanyl-tRNA synthetase 1)
- YARS1 (tyrosyl-tRNA synthetase 1)

Gene list: BRD-A79768653_sirolimus_LNCAP_24_h_0.04_um
